ANXA6
Homo sapiens, CM4AI KOLF21J CRISPRi Gene Perturbation Atlas, Harmonizome

Up-regulated genes (308):
PLA2G2A, LITAF, SPATA3, OVOL3, MLC1, UPK1A, COG8, WTIP, GIPC3, NRM, ANKFN1, SIM2, CCDC38, LGALS12, ITGAM, ROBO4, PXT1, MUSTN1, ETV3L, TRIM72, DDX60, MSTO1, DTHD1, SPINT4, SLC2A8,
PMEL, CIMAP1C, OASL, MC1R, LOC114841035, SPATA45, ADAMTS9, NTN5, LCNL1, EARS2, ARHGEF15, KRT40, MYO6, CHRNA6, CEL, CYP4A22, TSEN34, RGCC, TUB, DDI2, ADTRP, INPPL1, MAFB, KRCC1, PIK3C2G,
FOXG1, C19orf38, MTURN, RHOXF2, GTF3A, H2AC11, ERVFRD-1, CTXND1, NKAPD1, XPNPEP1, SGK1, IZUMO1, BACE2, NFATC2, OIT3, OTUD6A, CSMD3, FCN3, MYOZ2, CCDC60, GYS2, CD86, PRDM7, FAM209A, HLA-B,
CD177, AGBL4, HRH4, EIF2S3, PDCD4, KCNK16, C5, CRHR1, RPEL1, C7orf57, OLAH, DNAH2, SPRN, MC2R, ARSK, RNF14, OR2A1, PCDHGA11, ALB, CPZ, DAW1, HPS1, ZHX2, DNAH8, H2BK1,
SPMIP3, CD28, IL12RB1, H4C12, TMEM45B, ABO, UBE2I, SFRP5, PTPRN2, MAOB, VCX3B, HEBP2, SLC10A6, CIITA, CNTD1, UBA7, CTXN2, PYGL, TRAM1L1, HPCA, CCDC174, IRF5, PAN3, ADPRHL1, TSPAN8,
CCL25, SLC25A45, SPTLC2, GTF2A1L, GLUD2, OR14A16, NLRP13, ZC3H11B, KCNJ9, GALNT10, CD79A, SLC38A8, HSF5, TLDC2, HSPA1L, GYPE, MYH1, PSG3, SCUBE2, ITCH, UBE2L5, TDRD1, TINAGL1, COX7A1, CKAP4,
HTR6, HIC1, VPS13C, PLGLB2, CCDC159, EMCN, ALDH18A1, CA14, CIDEC, MAS1, SPACA9, SLC9C2, EHBP1L1, NAPA, AVPR1B, MEX3A, ETV2, GPR26, ABTB1, AMPD2, STEAP4, DCAF4L1, ZNF469, CNRIP1, LOC112694756,
ZFP3, BMX, CRABP2, ASB9, SIGLEC15, TCF25, USF1, CT55, OR9K2, CORO6, PFKFB2, RPL17, ZNF705B, DLK2, TPH1, ELAVL4, ZNF503, SPMAP1, AKR1D1, DPPA3, AQP3, CRCP, GOLGA8H, FAM194C, OR8D4,
IQCC, CAND1, SCRT1, SPHK1, MATCAP2, CD160, PMP2, FPR3, NPY2R, LAMA1, UTP18, UMODL1, MGMT, PRSS36, SERPINB12, QRFP, ZSCAN5B, ASAH2, ENO4, KCNAB1, MYH15, DRC7, TUBB8, RIBC2, STMP1,
SLC52A3, SELENOF, MSMP, MAGEB6, ADARB2, CHRNB1, HLA-DRB1, RORA, LRRIQ3, KLHL5, ISLR2, RAMACL, NUTM2B, TBX10, TBXA2R, ADAMTS16, ZNF726, C22orf15, SCNN1G, RASEF, CA7, MED4, REXO4, ASB5, UCP1,
ISG15, MIOX, MAP3K7CL, POLG, MIER3, VN1R1, SERPINA11, TMPRSS4, ITPKA, TEKTIP1, TSPAN6, CD302, FGFBP1, RNF214, SLC24A1, FOXE3, RHBDL1, LEPR, NNMT, MMP12, FXYD3, SLFN12L, UCP3, SPOCK2, ZIC3,
SHISA3, CTAGE15, NAV2, APOA2, TLR1, KBTBD4, POU5F2, PPP1R3A, DDC, HSD11B2, RANGRF, SARM1, CMPK1, OOSP3, KCNA7, SGPP2, KCNIP3, LIN28B, TMEM238L, CELA3B, TEX14, FAM161B, CELA1, PAX3, PDCD1LG2,
B3GNT8, GPR83, CFB, KHSRP, TRAPPC12, PHOSPHO1, CLDN5, SCGB3A1
